Organism: Homo sapiens
Source: Harmonizome dataset Tahoe Therapeutics Tahoe 100M Perturbation Atlas
Set type: drug perturbation
Association: gene-drug perturbation associations by differential expression of gene following drug perturbation
Measurement: gene expression by RNA-seq

Increased expression (100):
TMSB4X H1-4 NPM1 MYO10 PTMA ADGRV1 HSP90AB1 SUPT5H COL11A1 DNAJC5 THBS1 CTNNA3 MKI67 SPTBN1 SEMA3E FOXP2 HNRNPA2B1 KMT2E SUPT16H USP3 PRKDC HNRNPA3 MYH9 EEF1A1 SRRM2
POLR2B CCT5 BZW1 SRSF11 PHF3 NPAS3 LUC7L3 RPS7 H1-2 PTP4A2 GNAI3 CKAP5 HNRNPH3 SNRNP200 PRELID2 RABGGTB DDX39B CFL2 SET CAMKMT TNFRSF19 CAMTA1 UACA NFE2L1 H1-5
HNRNPDL LHFPL6 FOXG1 ZBTB35 NUDT3 THRAP3 SSR1 DYRK1A NR6A1 TCEA1 UBR5 PGPEP1L TENM2 EIF3A OGA KDM2A ANKRD11 CALU TP53BP1 FUS RBM6 AKAP12 ZNF608 PRKAG2 PPP4R1
FYTTD1 SOX5 SYNCRIP EIF4B HNRNPU ARHGAP21 TPM3 HEY1 MYH10 STMN1 YAP1 MLLT10 SNX6 MNAT1 TAF1 YWHAE CALR VGLL3 TIAL1 MDN1 PGAP1 XRCC6 RAI1 MGA EIF4H

Decreased expression (100):
- VIM (vimentin)
- TMSB10 (thymosin beta 10)
- GAPDH (glyceraldehyde-3-phosphate dehydrogenase)
- PFN1 (profilin 1)
- POTEF (POTE ankyrin domain family member F)
- NRG1 (neuregulin 1)
- HSPA5 (heat shock protein family A (Hsp70) member 5)
- RPL35A (ribosomal protein L35a)
- BMPR2 (bone morphogenetic protein receptor type 2)
- ACTG1 (actin gamma 1)
- MAP4 (microtubule associated protein 4)
- RPS6 (ribosomal protein S6)
- GNAS (GNAS complex locus)
- ZFAND3 (zinc finger AN1-type containing 3)
- NFKBIA (NFKB inhibitor alpha)
- RPLP0 (ribosomal protein lateral stalk subunit P0)
- TXNRD1 (thioredoxin reductase 1)
- RPLP1 (ribosomal protein lateral stalk subunit P1)
- TRIO (trio Rho guanine nucleotide exchange factor)
- NUCKS1 (nuclear casein kinase and cyclin dependent kinase substrate 1)
- TSC22D2 (TSC22 domain family member 2)
- ANKRD33B (ankyrin repeat domain 33B)
- RPS16 (ribosomal protein S16)
- UBC (ubiquitin C)
- PEG10 (paternally expressed 10)
- ATP5F1B (ATP synthase F1 subunit beta)
- CDK6 (cyclin dependent kinase 6)
- GNB1 (G protein subunit beta 1)
- CKAP2 (cytoskeleton associated protein 2)
- MARCKS (myristoylated alanine rich protein kinase C substrate)
- ADGRL2 (adhesion G protein-coupled receptor L2)
- RPS24 (ribosomal protein S24)
- ITGAV (integrin subunit alpha V)
- FNDC3B (fibronectin type III domain containing 3B)
- RAB10 (RAB10, member RAS oncogene family)
- RBMS3 (RNA binding motif single stranded interacting protein 3)
- LOC102724023 (glutamine amidotransferase class 1 domain containing 3B)
- RPS19 (ribosomal protein S19)
- TPT1 (tumor protein, translationally-controlled 1)
- RPL23 (ribosomal protein L23)
- PPDPF (pancreatic progenitor cell differentiation and proliferation factor)
- HDAC9 (histone deacetylase 9)
- HMGB1 (high mobility group box 1)
- PRRC2C (proline rich coiled-coil 2C)
- CDH19 (cadherin 19)
- YWHAB (tyrosine 3-monooxygenase/tryptophan 5-monooxygenase activation protein beta)
- FBXO11 (F-box protein 11)
- RAB7A (RAB7A, member RAS oncogene family)
- PARD3 (par-3 family cell polarity regulator)
- HS3ST5 (heparan sulfate-glucosamine 3-sulfotransferase 5)
- PABPC1 (poly(A) binding protein cytoplasmic 1)
- IRF2BP2 (interferon regulatory factor 2 binding protein 2)
- RPL34 (ribosomal protein L34)
- HMGA1 (high mobility group AT-hook 1)
- FNDC3A (fibronectin type III domain containing 3A)
- EPHA5 (EPH receptor A5)
- SYT1 (synaptotagmin 1)
- BACH2 (BACH transcriptional regulator 2)
- RICTOR (RPTOR independent companion of MTOR complex 2)
- MYL12B (myosin light chain 12B)
- CITED2 (Cbp/p300 interacting transactivator with ED-rich tail 2)
- ZSWIM6 (zinc finger SWIM-type containing 6)
- RPL28 (ribosomal protein L28)
- PDIA3 (protein disulfide isomerase family A member 3)
- RTN4 (reticulon 4)
- YBX1 (Y-box binding protein 1)
- RPS8 (ribosomal protein S8)
- TAX1BP1 (Tax1 binding protein 1)
- FTL (ferritin light chain)
- IMMP2L (inner mitochondrial membrane peptidase subunit 2)
- CDH6 (cadherin 6)
- RPS5 (ribosomal protein S5)
- DCAF7 (DDB1 and CUL4 associated factor 7)
- RBM25 (RNA binding motif protein 25)
- SMURF2 (SMAD specific E3 ubiquitin protein ligase 2)
- POLR2A (RNA polymerase II subunit A)
- RPL30 (ribosomal protein L30)
- ROCK2 (Rho associated coiled-coil containing protein kinase 2)
- PTGES3 (prostaglandin E synthase 3)
- PPP1R12A (protein phosphatase 1 regulatory subunit 12A)
- HCN1 (hyperpolarization activated cyclic nucleotide gated potassium channel 1)
- WNK1 (WNK lysine deficient protein kinase 1)
- USP34 (ubiquitin specific peptidase 34)
- OLA1 (Obg like ATPase 1)
- ABI2 (abl interactor 2)
- RPS20 (ribosomal protein S20)
- HSP90AA1 (heat shock protein 90 alpha family class A member 1)
- PHLPP1 (PH domain and leucine rich repeat protein phosphatase 1)
- PRKD1 (protein kinase D1)
- SMARCA5 (SNF2 related chromatin remodeling ATPase 5)
- BSG (basigin (Ok blood group))
- ENO1 (enolase 1)
- ASCC3 (activating signal cointegrator 1 complex subunit 3)
- RTN3 (reticulon 3)
- RASAL2 (RAS protein activator like 2)
- PCLO (piccolo presynaptic cytomatrix protein)
- PHIP (PHIP subunit of CUL4-Ring ligase complex)
- MAP1B (microtubule associated protein 1B)
- LYPLA1 (lysophospholipase 1)
- LAMC1 (laminin subunit gamma 1)

Gene list: Topotecan (hydrochloride)_NCI-H661
Topotecan (hydrochloride) perturbation in NCI-H661 cell line (Tahoe Therapeutics)
